Gene set: CDCA2
Species: Homo sapiens
Database: Harmonizome dataset CM4AI KOLF21J CRISPRi Gene Perturbation Atlas
Description: cell division cycle associated 2.  (NCBI Entrez Gene Database, 157313)
Set type: gene perturbation
Association: gene-gene perturbation associations by differential expression of gene A following perturbation of gene B
Measurement: gene expression by RNA-seq

Increased expression (248):
SHOX2, RHOJ, SERF1A, GJB1, C4orf50, LOX, ZAR1L, HES7, ADAM7, GJD2, BTNL9, ULBP3, NOTUM, OSTN, SLC25A31, MYMK, NLRP14, FAM151A, CFAP54, TTLL2, EVPL, PNOC, PLIN4, BMP3, TEX13B,
GLUD2, ARID3C, OR52H1, CD5, SBK3, CFHR3, TMPRSS11F, FAM90A26, PLEKHG7, CD274, OSR2, SRMS, NAPSA, GFRA4, DLL4, SPP2, ADAMTSL5, CA9, NRROS, KCNE1, LYNX1, SHCBP1L, ADH1A, CEP295NL, C6orf58,
TMEM191B, MYBPC3, GRXCR2, NCF1, F2, TNNI1, SLC35G5, DRP2, EPCIP, SLURP2, GBP6, MCHR1, SOHLH1, MYH1, FMOD, RDH8, KL, GSTT4, GUCY1A1, DEPP1, PCARE, CIMIP7, FAM240A, CIMAP1D, CTXND1,
CIBAR2, CFAP276, CFAP107, H2BW2, DIPK1C, FAM107A, CDKL4, FAM90A20, MAGEB1, PCDHA3, IL36G, ATP13A5, RGS9BP, FAM3D, RAET1G, ATP6V1B1, CD79A, NPIPB9, DMBX1, FRK, FGFBP2, C7, C9, ALG10B, TACR2,
SLC12A3, OR2L2, C1QL4, NRN1, THSD1, BCL6B, TMEM86A, ALDH3B2, CXCR5, RANBP3L, CCDC27, TFDP3, CD8B, GRIN3A, PTCRA, ANKRD2, IL10RA, THEM5, ADRA1B, TGM4, DMRT3, LRRC15, LRRC74B, POTEF, LRRC46,
PALMD, GPR12, C11orf91, CPSF4L, HSPA1L, CPO, CAMK2A, HMGCS2, FOSB, FIGLA, DBX2, TBC1D28, DDX4, CLEC4D, LST1, PGM5, IL9R, SLC26A1, OR4D2, SH2D1A, FAIM2, NR4A3, CCNI2, LY6G6D, PPP1R27,
GCNT3, GAD2, GPAT2, OR52N5, TPPP, GCNT1, RPEL1, SP5, DSPP, PRSS33, TCN1, TH, C17orf78, SERPINC1, GDPD3, DNTT, OR6B3, B4GALNT2, NFE2, UEVLD, PRG2, CD3E, ABI3BP, SP140L, HS6ST1,
ATP5MC1, NUBP2, ZNF154, GTF3C6, CMTM1, CYSRT1, INO80D, OTUD5, ZNF81, ANAPC16, MYO10, FBXL3, PEX5L, CA4, RPS18, MKKS, SLCO6A1, PABPC4, H2BC17, TFAP4, PRAP1, AKR7L, SRP19, PAPOLG, WDR20,
MTFR1L, SIRAL1, ULK4, MED29, ACAD11, ATP5MF, CLYBL, SH2D6, DCAF12L2, NWD2, ALDH8A1, NKX3-1, RFTN2, AMIGO1, HBA2, CD48, DBR1, ERG28, SUPT6H, NDUFB9, STPG1, UQCR10, CEP170B, ZNF594, LAD1,
ZBTB47, ZNF559, PPA2, OST4, NT5DC3, SIN3A, UTP4, MGAT5B, USP4, RPL37A, DDX11, SCAMP5, ZNF696, ANKRD12, TERT, TCL1B, SPATA7, IGFBP5, TCF7L2, RGPD2, OPLAH, ARSB, CA12

Decreased expression (121):
- STOML1 (stomatin like 1)
- TNFSF13B (TNF superfamily member 13b)
- OMG (oligodendrocyte myelin glycoprotein)
- SPDYE12 (speedy/RINGO cell cycle regulator family member E12)
- LDB3 (LIM domain binding 3)
- HEXIM2 (HEXIM P-TEFb complex subunit 2)
- LCAT (lecithin-cholesterol acyltransferase)
- EBF4 (EBF transcription factor 4)
- ACSL3 (acyl-CoA synthetase long chain family member 3)
- G0S2 (G0/G1 switch 2)
- LRTM3 (leucine rich repeat transmembrane protein 3)
- PCDHB13 (protocadherin beta 13)
- PRR4 (proline rich 4)
- FZD1 (frizzled class receptor 1)
- PRB3 (proline rich protein BstNI subfamily 3)
- CAPN14 (calpain 14)
- TMEM229A (transmembrane protein 229A)
- SP100 (SP100 nuclear body protein)
- CHRNB2 (cholinergic receptor nicotinic beta 2 subunit)
- LCN15 (lipocalin 15)
- TPH1 (tryptophan hydroxylase 1)
- BMP8B (bone morphogenetic protein 8b)
- ZBTB42 (zinc finger and BTB domain containing 42)
- FPR1 (formyl peptide receptor 1)
- LOC390937
- TICAM1 (TIR domain containing adaptor molecule 1)
- PIH1D2 (PIH1 domain containing 2)
- SAMD11 (sterile alpha motif domain containing 11)
- COL6A5 (collagen type VI alpha 5 chain)
- IFI35 (interferon induced protein 35)
- SLCO2B1 (solute carrier organic anion transporter family member 2B1)
- TMOD4 (tropomodulin 4)
- EOLA1 (endothelium and lymphocyte associated ASCH domain 1)
- ADGRD1 (adhesion G protein-coupled receptor D1)
- ACP4 (acid phosphatase 4)
- LGALS14 (galectin 14)
- EFCAB12 (EF-hand calcium binding domain 12)
- LOC122526780 (uncharacterized LOC122526780)
- PCDH20 (protocadherin 20)
- CXCL13 (C-X-C motif chemokine ligand 13)
- ZPBP (zona pellucida binding protein)
- IL16 (interleukin 16)
- PROC (protein C, inactivator of coagulation factors Va and VIIIa)
- DRD3 (dopamine receptor D3)
- RRH (retinal pigment epithelium-derived rhodopsin homolog)
- GNG8 (G protein subunit gamma 8)
- CSRNP1 (cysteine and serine rich nuclear protein 1)
- HTR1A (5-hydroxytryptamine receptor 1A)
- TMEM102 (transmembrane protein 102)
- MYORG (myogenesis regulating glycosidase)
- ZMYM5 (zinc finger MYM-type containing 5)
- NDRG2 (NDRG family member 2)
- SPARCL1 (SPARC like 1)
- MED15 (mediator complex subunit 15)
- SH3GLB1 (SH3 domain containing GRB2 like, endophilin B1)
- STAR (steroidogenic acute regulatory protein)
- PNLIPRP2 (pancreatic lipase related protein 2 (gene/pseudogene))
- DCST1 (DC-STAMP domain containing 1)
- GRM2 (glutamate metabotropic receptor 2)
- CSPG4 (chondroitin sulfate proteoglycan 4)
- OPRK1 (opioid receptor kappa 1)
- SCIN (scinderin)
- TULP4 (TUB like protein 4)
- PRSS48 (serine protease 48)
- SELENOI (selenoprotein I)
- NFIX (nuclear factor I X)
- MNT (MAX network transcriptional repressor)
- WNT9A (Wnt family member 9A)
- YPEL1 (yippee like 1)
- PPP6C (protein phosphatase 6 catalytic subunit)
- NARS1 (asparaginyl-tRNA synthetase 1)
- P2RX5 (purinergic receptor P2X 5)
- KIF5B (kinesin family member 5B)
- CDCA2 (cell division cycle associated 2)
- ARHGAP44 (Rho GTPase activating protein 44)
- TTC4 (tetratricopeptide repeat domain 4)
- C1orf50 (chromosome 1 open reading frame 50)
- CADM3 (cell adhesion molecule 3)
- ZNF879 (zinc finger protein 879)
- AKAP17A (A-kinase anchoring protein 17A)
- YBX1 (Y-box binding protein 1)
- MTG2 (mitochondrial ribosome associated GTPase 2)
- TMEM106B (transmembrane protein 106B)
- SACS (sacsin molecular chaperone)
- TSEN34 (tRNA splicing endonuclease subunit 34)
- ACTRT3 (actin related protein T3)
- EIPR1 (EARP complex and GARP complex interacting protein 1)
- ZNF554 (zinc finger protein 554)
- ZNF763 (zinc finger protein 763)
- PPP2R3A (protein phosphatase 2 regulatory subunit B''alpha)
- KCNN1 (potassium calcium-activated channel subfamily N member 1)
- DCTN5 (dynactin subunit 5)
- SHOC1 (shortage in chiasmata 1)
- MTRF1 (mitochondrial translation release factor 1)
- ZNF777 (zinc finger protein 777)
- B9D2 (B9 domain containing 2)
- CDHR1 (cadherin related family member 1)
- GPR137 (G protein-coupled receptor 137)
- APBB1 (amyloid beta precursor protein binding family B member 1)
- DTWD1 (DTW motif tRNA-uridine aminocarboxypropyltransferase 1)
- CUL4B (cullin 4B)
- GSTO1 (glutathione S-transferase omega 1)
- PCDH15 (protocadherin related 15)
- PAM16 (presequence translocase associated motor 16)
- RUSC1 (RUN and SH3 domain containing 1)
- C19orf73 (chromosome 19 open reading frame 73)
- GARIN2 (golgi associated RAB2 interactor family member 2)
- CACNB3 (calcium voltage-gated channel auxiliary subunit beta 3)
- PPP4R3B (protein phosphatase 4 regulatory subunit 3B)
- CHST6 (carbohydrate sulfotransferase 6)
- RUMY2 (RUMY family member 2)
- PNPLA6 (patatin like domain 6, lysophospholipase)
- TES (testin LIM domain protein)
- SAT2 (spermidine/spermine N1-acetyltransferase family member 2)
- NELFA (negative elongation factor complex member A)
- RPGRIP1L (RPGRIP1 like)
- DIXDC1 (DIX domain containing 1)
- TRIP6 (thyroid hormone receptor interactor 6)
- XPNPEP1 (X-prolyl aminopeptidase 1)
- RAB2B (RAB2B, member RAS oncogene family)
- TAF4 (TATA-box binding protein associated factor 4)
